# Changes In DNA Methylation In Frontal Lobe Region Of AD Vs Control GSE72778

Organism: Homo sapiens
Source: Enrichr library HDSigDB Human 2021
Set type: gene signatures collected for Huntington's disease research
Resource: https://www.hdinhd.org/

Genes (1791):
AARS2, ABCA17P, ABCA3, ABCB7, ABCD1, ABCF1, ABHD15, ABHD18, ABHD2, ABR, ACAP1, ACOT9, ACRBP, ACSL4, ACTA1, ACTA2, ACTN2, ACTRT3, ADAM10, ADAM11, ADAM19, ADAMTS17, ADCY9, ADD3, ADGRB1,
ADGRG1, ADGRG2, ADGRL4, ADO, ADRA1A, ADRA1D, AFAP1, AFF2, AFF3, AGAP1, AGAP2, AGBL4, AGRN, AHNAK, AIFM1, AIRE, AK1, AKAP1, AKAP11, AKAP5, AKNA, AKR1A1, AKT3, ALDH1A3, ALDH3A1,
ALDH7A1, ALDOC, ALG1, ALG13, ALG1L2, ALPK3, ALX1, ALX4, AMDHD2, AMELX, AMELY, AMER1, AMER2, AMER3, AMMECR1, AMN, AMOT, AMPD2, ANGPTL6, ANK2, ANK3, ANKRD11, ANKRD34A, ANKRD37, ANKRD44,
ANKS1A, ANP32A, ANP32CP, ANTKMT, ANTXR2, ANXA11, AP1S2, AP3M2, AP4M1, APBB2, APC2, APEX2, APLN, APOB, APOO, APOOL, AR, ARAF, ARHGAP11A, ARHGAP22, ARHGAP4, ARHGAP45, ARHGAP6, ARHGEF12, ARHGEF17,
ARHGEF28, ARHGEF3, ARHGEF6, ARHGEF7, ARHGEF9, ARID5B, ARL15, ARMCX1, ARMCX2, ARMCX3, ARMCX4, ARMCX5, ARMCX5-GPRASP2, ARMCX6, ARSA, ARVCF, ARX, ASAH1, ASIC3, ASPNAT, ASTN2, ATAD2, ATF6B, ATG16L2, ATG4A,
ATOH8, ATP2A3, ATP6AP1, ATP6AP2, ATP7A, ATRX, AUTS2, AVPR1A, AXIN2, B2M, B3GLCT, B3GNT9, B4GALNT3, B4GALT1, BAALC, BACH2, BAHCC1, BASP1, BCAN, BCAP31, BCAT1, BCL3, BCL7C, BCOR, BCORL1,
BEX1, BEX2, BEX3, BEX4, BGN, BHLHE40, BIRC8, BMP4, BMP7, BMP8A, BMP8B, BNC1, BNIP3, BOLA1, BRCC3, BRF1, BRMS1, BRWD3, BSN, BTBD19, BTBD6, C1GALT1C1, C1QL1, C2CD4B, C2CD4D,
C8orf44-SGK3, CABCOCO1, CACNA1F, CACNA1G, CACNB2, CACUL1, CADM1, CALB1, CAMK2N2, CAMTA1, CARD14, CARMIL2, CASK, CBLN4, CCDC160, CCDC163, CCDC22, CCDC3, CCDC42, CCK, CCNA1, CCNQ, CCNYL1, CCNYL2, CCNYL3,
CCR10, CCT7, CD164L2, CD247, CD6, CD81, CD99L2, CDC14B, CDC14C, CDC42EP5, CDH1, CDH24, CDH9, CDK16, CDK18, CDK5R1, CDK6, CDKL2, CDKL5, CDKN1C, CDX4, CELF1, CELSR3, CENPB, CENPI,
CEP104, CERS4, CES4A, CETN2, CFAP184, CFAP251, CFAP47, CHAT, CHCHD10, CHIC1, CHM, CHN2, CHP1, CHPF, CHRDL1, CHST7, CIART, CIDEA, CILP2, CIMIP2C, CITED1, CKB, CLCN4, CLCN5, CLDN15,
CLEC2L, CLIC6, CLIP2, CLK4, CLPTM1, CMBL, CMC4, CMIP, CMPK1, CMTM5, CMYA5, CNIH1, CNKSR2, CNKSR3, CNNM2, CNP, CNRIP1, CNTN1, CNTN4, CNTNAP2, CNTNAP5, COG2, COL16A1, COL18A1, COL4A5,
COL4A6, COL9A2, COMT, COPG2, CORO6, CORO7, COX7A1, COX7B, COXFA4L2, CPA2, CPEB1, CPEB3, CPEB4, CPT1B, CPT1C, CR1, CR1L, CRACDL, CRADD, CREB3L2, CRIP2, CRISP2, CRISPLD2, CRMP1, CRTAC1,
CRYGN, CSGALNACT1, CSMD2, CSNK1D, CSTF2, CTIF, CTPS2, CUL4B, CYB5R2, CYP24A1, CYP26C1, DAB2IP, DACH2, DARS1, DAZ1, DAZ2, DAZ3, DAZ4, DAZL, DBNDD2, DBP, DBX1, DCAF12L1, DCAF12L2, DCHS2,
DCTN1, DCTN4, DCUN1D2, DCX, DDR1, DDX3Y, DEF6, DENND10, DENND10P1, DENND1B, DENND1C, DERL3, DES, DFFB, DGKK, DHCR24, DHH, DHX40, DIAPH2, DIO2, DIO3, DIP2C, DIPK1C, DISC1, DIXDC1,
DKC1, DKKL1, DLG3, DLL1, DLL3, DLX5, DLX6, DLX6-AS1, DMD, DMRT2, DMRTA2, DNAAF6, DNAI1, DNAJB5, DNAJC6, DNALI1, DNASE1L1, DNM3, DNMT3A, DOC2B, DOCK1, DOCK11, DOT1L, DPM2, DPYS,
DPYSL4, DPYSL5, DRAXIN, DRD4, DSC3, DSCAML1, DST, DUOX1, DUOX2, DUSP1, DUSP15, DUSP6, DUSP9, DYNC1I1, DYNLT3, DYNLT5, DYSF, EBF1, EBF2, EBF3, EBF4, EBP, ECE2, ECEL1, ECHDC1,
ECHDC3, EDA, EDARADD, EDNRB, EEF1G, EFCAB3, EFCC1, EFHC2, EFNB1, EGFL6, EGR3, EGR4, EHBP1L1, EHD4, EIF1AX, EIF1AY, EIF2AK4, EIF3A, EIF3M, EIF4H, ELAVL3, ELF4, ELK1, ELL2, ELMOD1,
ELOVL4, EMD, EML3, EMP3, EMX1, EMX2, EMX2OS, ENC1, ENOX2, ENTPD3, EOLA1, EOLA2, EPHX3, EPO, ERBB2, ERBB3, ERCC6L, ERGIC1, ERO1A, ESPN, ESR1, ESX1, ESYT1, EXD1, EXOC3L4,
F8, F8A1, F8A2, F8A3, FA2H, FAM110B, FAM120C, FAM124A, FAM131A, FAM131B, FAM13C, FAM163A, FAM181B, FAM199X, FAM219A, FAM3A, FAM47E, FAM47E-STBD1, FAM50A, FANCB, FARP1, FAS, FBLL1, FBXL14, FBXL21P,
FBXO17, FBXO21, FBXO34, FBXO39, FER, FEZ1, FEZF2, FGD1, FGF13, FGF2, FGFR2, FHL1, FHL2, FIGNL2, FKBP1B, FKBP5, FKBPL, FLACC1, FLNA, FLNB, FLVCR2, FMC1, FMC1-LUC7L2, FMR1, FNDC11,
FOSB, FOSL2, FOXC2, FOXD3, FOXE3, FOXF1, FOXF2, FOXI2, FOXJ3, FOXK1, FOXK2, FOXL1, FOXL2, FOXN3, FOXO1, FOXO4, FOXP4, FRAS1, FRMD4A, FRMD5, FRMPD4, FTL, FTSJ1, FTX, FUNDC2,
FUOM, FXYD1, FXYD3, FXYD6, FXYD6P3, FXYD7, FYN, FZD7, FZD9, G6PD, GAB3, GABRA2, GABRA3, GABRE, GABRQ, GALNT10, GALNT12, GALNT18, GAR1, GAS2L1, GAS7, GATA2, GATA3, GATA4, GATA5,
GATA6, GATM, GBX2, GCNT2, GDF7, GDI1, GDNF, GDPD2, GEMIN7, GEMIN8, GFI1, GFRA1, GGA2, GIMAP1, GLA, GLCCI1, GLIPR1L2, GLRA1, GLT1D1, GLUD1, GLUD2, GNAQ, GNG7, GNL3L, GNPNAT1,
GON4L, GPC3, GPC4, GPC5, GPC6, GPKOW, GPM6B, GPR101, GPR158, GPR173, GPR19, GPR26, GPR37, GPR37L1, GPR50, GPR6, GPR62, GPR85, GPRASP1, GPRASP2, GPX1, GRAMD1B, GRIA2, GRIA3, GRID1,
GRIK2, GRIPAP1, GRM1, GRM2, GRM3, GSAP, GSC, GSPT2, GSX1, GTF2H4, GUCY2D, GULP1, H1-1, H2BC18, H3C13, H3C14, H3C15, HAPLN2, HAS1, HAUS7, HCCS, HCFC1, HDAC4, HDAC6, HDAC7,
HDAC8, HDHD5, HDX, HECTD3, HENMT1, HEPH, HHIP, HK2, HLA-DQA1, HLA-DQA2, HLA-DQB1, HLA-DQB2, HLA-DRB1, HLA-DRB3, HLA-DRB4, HLA-DRB5, HLCS, HMGB3, HMGN5, HNF1B, HNRNPF, HNRNPH2, HOATZ, HORMAD2, HOXA2,
HOXA3, HOXA4, HOXA5, HOXA6, HOXA7, HOXB1, HOXB3, HOXB4, HOXB6, HOXB7, HOXB9, HOXC4, HOXC5, HOXC6, HOXD10, HOXD11, HOXD8, HOXD9, HPRT1, HR, HRAS, HS2ST1, HS3ST3B1, HS6ST2, HSD17B1,
HSD17B10, HSFY1, HSFY2, HSPA1A, HSPA1L, HSPA2, HSPB7, HTATSF1, HTR2A, HTR2C, HTRA1, HUWE1, ICAM5, IDH3G, IDS, IER3, IER5, IGBP1, IGBP1C, IGF1R, IGF2, IGF2-AS, IGSF1, IGSF11, IKBKG,
IKZF3, IL13RA1, IL1RAPL1, IL1RAPL2, IL4I1, IL7, INSM2, INSRR, INTS6L, INTU, IQCK, IQSEC2, IRAK1, IRF2BP1, IRF6, IRS1, IRS2, IRS4, IRX1, IRX2, IRX4, IRX5, ISG20L2, ISL1, ISLR2,
ISM1, ISOC2, ITM2A, ITPKB, ITPRIPL2, JADE3, JAM2, JAM3, JARID2, JPH3, JPH4, KANK1, KCNA7, KCNAB3, KCNC1, KCNC3, KCNC4, KCND1, KCNE5, KCNG4, KCNIP3, KCNJ11, KCNJ12, KCNJ18, KCNK15,
KCNN4, KCNQ4, KCTD11, KDM3B, KDM4C, KDM5C, KDM5D, KDM6A, KDR, KHSRP, KIAA0930, KIF17, KIF1A, KIF20B, KIF21B, KIF3A, KIF4A, KIF4B, KIRREL3, KL, KLC2, KLF14, KLF6, KLF8, KLHL13,
KLHL15, KLHL3, KLHL34, KLHL35, KLHL4, KNSTRN, KRT19, KRT7, KRT77, KRT84, KY, L1CAM, LAG3, LAGE3, LAMB3, LAMC1, LAMP2, LANCL3, LAS1L, LBX1, LBX2, LDB3, LDOC1, LEFTY2, LEPR,
LEPROT, LGALS1, LGALSL, LHFPL2, LHFPL6, LHX2, LHX4, LHX6, LHX8, LHX9, LIG4, LIMCH1, LIMS2, LINGO3, LMNB2, LMTK1, LMX1A, LMX1B, LONRF2, LONRF3, LOX, LOXL2, LPAR5, LPIN1, LRATD1,
LRATD2, LRBA, LRCH2, LRIF1, LRP1B, LRP5, LRRC10B, LRRC71, LRRFIP1, LTK, LYAR, LYRM4, LYSMD1, LYSMD2, MAB21L2, MAB21L4, MACROD1, MACROD2, MACROH2A2, MAFF, MAGED1, MAGED2, MAGEE1, MAGEE2, MAGEH1,
MAGIX, MAGT1, MAML1, MAML3, MAMSTR, MAOA, MAOB, MAP1B, MAP1LC3A, MAP2K3, MAP3K11, MAP3K15, MAP3K20, MAP3K8, MAP4K1, MAP4K4, MAP7D2, MAP7D3, MAPK15, MAPRE2, MAPT, MARCKS, MATN2, MAZ, MBNL3,
MBP, MBTPS2, MCC, MCF2, MCF2L, MCM7, MCTS1, ME3, MECP2, MED12, MED14, MEDAG, MEF2C, MEGF11, MEIS1, MEIS3, MEIS3P1, MEIS3P2, METTL16, MEX3A, MEX3D, MFSD8, MGA, MGAT2, MGAT3,
MGMT, MICA, MICB, MICU2, MID1, MID1IP1, MID2, MIDEAS, MIR106A, MIR1247, MIR196A1, MIR346, MIR718, MIXL1, MKX, MLXIPL, MMACHC, MMGT1, MMP15, MMRN2, MND1, MOCS1, MOG, MORC4, MORF4L2,
MORN1, MOSMO, MOSPD1, MOSPD2, MPDU1, MPL, MPP1, MPP2, MPPED1, MPZL1, MR1, MREG, MRPL28, MRPL32, MRPS18A, MRTFB, MS4A4A, MS4A4E, MSC, MSH2, MSI2, MSL3, MSN, MSX2, MTA2,
MTA3, MTARC2, MTCL2, MTCP1, MTHFD1L, MTM1, MTMR1, MTMR11, MTMR7, MTURN, MUS81, MYADML2, MYO10, MYO1D, MYO1F, MYO1G, MYOM2, N4BP2L2, NAA10, NAB2, NACAD, NAGS, NAP1L2, NAV1, NBEAL2,
NCAM1, NCK2, NDE1, NDP, NDRG4, NDUFA1, NDUFB11, NEFM, NEK6, NEURL4, NEUROG2, NEXMIF, NFASC, NFE2L3, NFIC, NFIX, NFKB2, NHLH2, NHS, NHSL2, NHSL3, NINJ2, NIPAL4, NKAIN4, NKAP,
NKRF, NKX2-2, NKX2-4, NKX3-1, NKX6-1, NKX6-2, NLGN3, NLGN4X, NLGN4Y, NMT1, NOL4L, NONO, NOS1AP, NOTCH1, NOTCH4, NPAS3, NPHP4, NPM2, NPPC, NPTX2, NR0B1, NR3C1, NR5A1, NRBF2, NRDE2,
NRG2, NRIP2, NRIP3, NRK, NRP2, NRSN1, NRTN, NRXN2, NRXN3, NSD1, NSDHL, NSUN5, NSUN5P2, NTNG2, NTRK1, NTSR2, NUB1, NUDT1, NUDT10, NUDT11, NUDT15, NUP62CL, NXN, NXPH1, NXPH2,
NXPH4, NXT2, NYAP1, OBSCN, OCRL, ODC1, OFD1, OGT, OLIG2, OPHN1, OPRL1, ORAI2, OSBPL5, OSR2, OTUD5, OTX2, PABIR2, PABIR3, PABPC1L2B, PABPC5, PACRG, PACS1, PADI2, PAK1, PAK3,
PANK4, PAPLN, PAQR6, PAQR9, PARD6G, PARP2, PAX3, PAX6, PAX9, PBDC1, PBX1, PCDH11X, PCDH11Y, PCDH17, PCDH19, PCDH7, PCDH8, PCDHB1, PCDHGA1, PCDHGA10, PCDHGA11, PCDHGA12, PCDHGA2, PCDHGA3, PCDHGA4,
PCDHGA5, PCDHGA6, PCDHGA7, PCDHGA8, PCDHGA9, PCDHGB1, PCDHGB2, PCDHGB4, PCDHGB5, PCDHGB6, PCDHGB7, PCDHGB8P, PCDHGC3, PCDHGC4, PCDHGC5, PCED1A, PCSK1N, PCSK9, PCYT1B, PDE1A, PDE4C, PDE4D, PDE6B, PDE7B, PDE8A,
PDGFRA, PDHA1, PDK3, PDLIM2, PDZD11, PDZD4, PEA15, PENK, PER3, PFKL, PFN3, PGK1, PGRMC1, PGRMC2, PHACTR1, PHAX, PHF1, PHF6, PHF8, PHKA1, PHKA2, PHLDB1, PHTF1, PHYHIPL, PIEZO2,
PIGA, PIM2, PIN4, PIR, PITPNC1, PITPNM1, PITX1, PJA1, PJVK, PKP1, PLCB2, PLD4, PLEC, PLEKHA2, PLEKHB1, PLEKHH3, PLEKHO1, PLEKHO2, PLIN1, PLLP, PLOD1, PLP2, PLPP4, PLXNA3, PLXNB1,
PLXNB3, PLXNC1, PNCK, PNMA3, PNMA8B, PNMT, POLA1, POMGNT2, PORCN, POU3F1, POU3F2, POU3F3, POU3F4, PPP1CC, PPP1R13L, PPP1R14A, PPP1R3F, PPP1R9B, PPP2R1A, PPP2R2B, PPT2, PQBP1, PRADC1, PRAF2, PRAG1,
PRDM13, PRDM14, PRDM16, PRDM6, PRDM7, PRDM8, PRDM9, PRDX4, PRICKLE3, PRKCZ, PRKRA, PRKX, PRKY, PRLHR, PRMT8, PRND, PROM1, PROSER2, PRPH, PRPS1, PRPS2, PRR5, PRR7, PRRG1, PRRT1,
PRRT3, PSMA2, PSMA6, PSMB10, PSMB8, PSMD10, PTCHD1, PTGDS, PTK2B, PTMA, PTPDC1, PTPRF, PTPRN2, PTPRS, PWWP2B, PWWP3A, PXK, PYY, PYY3, QKI, QRFPR, RAB11FIP1, RAB11FIP4, RAB1B, RAB1C,
RAB33A, RAB35, RAB39A, RAB39B, RAB9B, RAD51, RADIL, RADX, RAI2, RALGDS, RAMP1, RANBP2, RAP2C, RAPGEFL1, RARA, RARG, RASA3, RASAL1, RASD1, RASGEF1C, RASL11B, RAVER1, RAVER2, RBBP7, RBFOX1,
RBFOX2, RBM10, RBM3, RBM41, RBMX, RBMX2, RBMY1A1, RBMY1B, RBMY1C, RBMY1D, RBMY1E, RBMY1F, RBMY1J, RDH10, REC8, RENBP, REPS2, RERE, RFESD, RFX4, RGL2, RGMB, RGN, RGS10, RGS14,
RGS19, RGS20, RGS22, RGS9BP, RHOB, RHOBTB3, RHOD, RHPN2, RHPN2P1, RIBC1, RIBC2, RIC3, RILP, RIN1, RIN3, RINL, RLIM, RNASEH2C, RNF112, RNF113A, RNF128, RNF207, RNF208, RNF32, RNF39,
RNPC3, RNPS1, RORA, RP2, RPA2, RPGR, RPL36A, RPL36AL, RPL39, RPP25, RPS4X, RPS6KA3, RPS6KA6, RPS6KL1, RRAGB, RRS1, RTL4, RTL5, RTL8A, RTL8B, RTL8C, RTL9, RTN1, RTN4RL1, RTP1,
RUNX2, RUNX3, S100A6, S100B, SALL3, SAMD11, SARM1, SAT1, SATL1, SBF2, SCD, SCML2, SCN2B, SCN4B, SCNM1, SCRT2, SCUBE1, SDCBP2, SDCCAG8, SDHD, SEC14L1, SEC31B, SELENOO, SEMA3B, SEMA4B,
SERP2, SERPINB9, SETD1B, SGK1, SGK3, SH3BGRL, SH3BP4, SH3KBP1, SHB, SHE, SHF, SHISA2, SHISA6, SHLD2, SHOX2, SHROOM2, SHROOM4, SIGLEC15, SIM1, SIX3, SIX6, SKAP1, SKI, SLC10A3, SLC12A5,
SLC12A8, SLC16A1, SLC16A11, SLC16A2, SLC17A7, SLC18A3, SLC18B1, SLC1A2, SLC1A4, SLC22A23, SLC25A10, SLC25A14, SLC25A22, SLC25A38, SLC25A43, SLC25A5, SLC25A53, SLC27A1, SLC2A14, SLC2A3, SLC35A2, SLC38A3, SLC38A4, SLC38A5, SLC43A1,
SLC44A2, SLC4A4, SLC6A1, SLC6A12, SLC6A4, SLC6A6, SLC6A8, SLC7A10, SLC7A3, SLC7A5, SLC8A2, SLC9A3, SLC9A6, SLC9A7, SLC9D1, SLITRK1, SLITRK2, SLITRK4, SMAD2, SMARCA1, SMC1A, SMC1B, SMIM10, SMIM10L2A, SMIM10L2B,
SMS, SMU1, SMURF1, SMURF2, SNCG, SNED1, SNORD61, SNW1, SNX12, SNX21, SNX25, SNX31, SOD1, SOD3, SORBS1, SORBS3, SORD, SOWAHA, SOWAHD, SOX1, SOX10, SOX18, SOX2, SOX2-OT, SOX3,
SOX5, SP5, SP6, SP8, SPACA5, SPACA5B, SPAG6, SPART, SPATA18, SPATS1, SPEG, SPG11, SPI1, SPIB, SPIDR, SPIN4, SPMIP8, SPOCK2, SPOCK3, SPON1, SPTBN1, SPTBN4, SQLE, SRCIN1, SRGAP3,
SRPK3, SRPX, SSBP3, SSBP4, SSC4D, SSR4, SST, SSTR1, SSTR4, ST18, ST3GAL6, ST7, STAG2, STARD3, STARD8, STAT6, STEEP1, STIM1, STK11, STK26, STK32C, STMN4, STXBP5L, STYXL2, SULT4A1,
SUV39H1, SYCN, SYCP3, SYDE1, SYN1, SYNE3, SYNGAP1, SYNPO, SYP, SYT11, SYT14, SYT15, SYT15B, SYT16, SYTL1, SYTL4, TAB3, TACC2, TADA2B, TAF1, TAF1L, TAF4, TAF9B, TAFA1, TBC1D1,
TBC1D10B, TBC1D25, TBC1D8B, TBCD, TBL1X, TBL1Y, TBX1, TBX15, TBX2, TBX22, TBX3, TBX4, TCEA2, TCEAL1, TCEAL3, TCEAL5, TCEAL7, TCEAL8, TCEAL9, TCEANC, TDG, TEAD2, TEKTL1, TEX26, TF,
TFAP2A, TFAP2B, TFDP1, TFDP3, TFE3, TGFB3, TGFBR2, TGM2, THAP3, THBD, THBS1, THOC2, THRB, TIMM13, TIMM17B, TIMM8A, TIMM8B, TIMP1, TIPARP, TLE1, TLX2, TMEFF2, TMEM109, TMEM132C, TMEM164,
TMEM171, TMEM185A, TMEM229A, TMEM232, TMEM255A, TMEM26, TMEM35A, TMEM41A, TMEM45B, TMEM47, TMEM87B, TMLHE, TMSB15A, TMSB4X, TMTC1, TMTC4, TNFAIP2, TNFRSF10A, TNFRSF10B, TNFRSF10C, TNFRSF10D, TNFRSF1A, TNK1, TNRC18, TNRC6C,
TNS2, TNS3, TNXA, TNXB, TOLLIP, TOMM20, TOR4A, TOX3, TP53I13, TPBG, TRAF3IP2, TRAF5, TRAP1, TRAPPC2, TRIL, TRIM15, TRIM2, TRIM59, TRIM67, TRIM71, TRIM72, TRIM9, TRIO, TRMT2B, TRO,
TRPC4, TRPC5, TRPS1, TSBP1, TSC22D3, TSGA13, TSPAN10, TSPAN14, TSPAN6, TSPAN7, TSPYL2, TSPYL5, TSR2, TTBK1, TTC12, TTC22, TTLL10, TTLL9, TTYH1, TTYH2, TTYH3, TUBB3, TWF2, TWIST2, TXLNG,
TYRO3, UBA1, UBASH3B, UBE2A, UBL4A, UBQLN2, UBTD1, UBXN7, UGT8, UHRF1, ULK2, UNC5B, UNC79, UPF3B, UPK3B, UPP1, UPRT, UQCRC1, UROD, USP11, USP27X, USP42, USP51, USP53, USP9X,
USP9Y, UTP14A, UTP14C, UTY, UXT, VARS2, VASN, VAV2, VAX1, VBP1, VGF, VMA21, VPS13D, VPS16, VPS26C, VPS37B, VPS53, VSIG10L, VSTM2B, VWA1, VWA3B, VWA8, VWC2, WDFY3, WDR13,
WDR17, WDR26, WDR44, WDR45, WDR86, WHRN, WNK3, WNK4, WNT1, WNT6, WSB2, WTIP, XIAP, XK, XKRX, XYLT1, YBX2, YIPF6, YPEL4, YY1AP1, ZBTB12, ZBTB33, ZBTB38, ZBTB45, ZBTB46,
ZBTB49, ZC3H12D, ZC4H2, ZCCHC12, ZCCHC14, ZCCHC18, ZDHHC12, ZDHHC15, ZDHHC9, ZEB1, ZFPM1, ZIC1, ZIC3, ZIC4, ZIK1, ZMAT1, ZMIZ1, ZMYM3, ZNF182, ZNF185, ZNF205, ZNF275, ZNF280C, ZNF287, ZNF354A,
ZNF385A, ZNF414, ZNF449, ZNF503, ZNF518B, ZNF598, ZNF605, ZNF608, ZNF711, ZNF790, ZRSR2, ZRSR2P1, ZSCAN18, ZXDA, ZXDB, ZYG11A

Study: GSE72778
